Organism: Homo sapiens
Source: Enrichr library RNAseq Automatic GEO Signatures Human
Set type: genes differentially expressed between conditions of a GEO RNA-seq study

Up-regulated or higher (250):
AADACL4, AC007325.2, ACER1, ACP3, ACSF2, ADGRL3, ADSS1, AGR2, AHSA2P, AKR1B10, ALDH5A1, ALDOC, ALOXE3, ALS2CL, AMY2B, ANKRD35, ANO8, ANO9, AOPEP, AQP3, ARAP1, ARHGAP24, ARL5A, ASCL2, ATP1B1,
BCL6, BDH1, BLNK, BPIFC, CA12, CALML3, CALML5, CAMK1D, CARD14, CARD9, CARMIL3, CASP14, CCDC3, CCDC88B, CCNL2, CD36, CDH13, CDHR1, CERS3, CGNL1, CHRNA9, CILP, CLIC3, CMKLR2, CNTN1,
COL16A1, COL17A1, COL4A5, COL7A1, CPEB1, CRELD1, CSPG4P10, CTSD, CUX1, CYP26B1, CYP2W1, DAPL1, DGAT2, DHRS1, DIO2, DISP3, DNASE1L2, DUOX1, DUOXA1, EFEMP1, EGFL8, ELOVL3, ENKUR, EPB41L1, EPHB6,
ERMP1, EVPLL, FER1L4, FGD3, FGFR3, FOXN1, FRMD8, FRY, GAA, GABRE, GDA, GFPT2, GJB6, GNAO1, GOLGA8A, GPR15LG, GRN, GSDMB, GSTA4, HEPHL1, HMCN2, HMGB3, HSF4, HTRA1, ID1,
IFITM10, IGFBP3, IL17RC, IL22RA1, IL36G, IMPA2, ITGAX, KCTD11, KIFC2, KLHL4, KLK12, KREMEN1, KRT16P1, KRT16P2, KRT16P3, KRT16P4, KRT16P5, KRT16P6, LAMA5, LAMB2, LAMB4, LENG8, LGMN, LMTK3, LOX,
LPIN3, LRATD1, MAF, MANBA, MAP3K8, MAST3, MEIOSIN, MFAP3L, MPIG6B, MSLN, MSRB1, MST1, MUC1, MVK, MXRA5, MZF1, NCOA3, NECAB3, NFKBIZ, NKPD1, NLGN2, NLGN4Y, NPR3, NUCB1, PANK1,
PAQR7, PCDH7, PCMTD2, PCSK6, PCSK9, PDIA4, PDK3, PGLYRP2, PGLYRP4, PHF20, PIK3IP1, PLA2G4B, PLA2G4D, PLA2G4F, PLA2R1, PLIN5, PNLIPRP3, PNPLA1, PODNL1, POR, PORCN, PPFIA4, PRCP, PRODH, PROS1,
PRXL2A, PTCHD4, PTGS1, PTPN22, PTPRZ1, QSOX1, RALGAPA2, RAPGEFL1, RHBDF1, RHBDL2, RHBG, RIMS3, RP11-152F13.13, RP11-162P23.2, RP11-295K3.1, RP11-299H22.3, RP11-434D2.11, RP11-61L23.2, S100A12, SBNO2, SCPEP1, SEMA4D, SEMA5A, SEPTIN5, SERPINB12,
SERPINB4, SEZ6L2, SGK2, SLC13A4, SLC22A23, SLC2A1, SLC30A2, SLC6A11, SLC6A20, SLC7A8, SLC9A3, SLC9A9, SMAD6, SMPDL3A, SNX21, SPACA6, SPARC, SPRR3, SPTLC3, SPTSSB, SSBP3, TCAF2, TGFB1, TGFBI, TGM3,
TGM5, THRB, TM7SF2, TMEM63C, TMPRSS11A, TNFRSF19, TNFRSF25, TNS1, TPPP3, TREX2, TRPV4, TSHZ2, TSPAN5, TTC39A, TTLL3, ULK3, VANGL2, VASN, VSIG10L, WASH5P, WNT10A, WNT4, WNT6, WNT7B, ZNF117

Down-regulated or lower (250):
CALB2, SLC6A14, CAPN2, CEACAM5, TES, RSAD2, ATP13A4, RPF2, GJB4, CCNB1, PRC1, ESCO2, FANCI, TPX2, TSPAN1, FAM111B, SHLD2, ADAMTSL4, PBK, SLC46A3, MTHFD2, CENPE, TMCC3, CELF2, ENC1,
STK10, DDIAS, ARHGAP11A, MAPRE2, PKIB, CENPF, ARHGAP29, HJURP, SERPINE2, DTL, TTC27, AURKB, JDP2, ASNS, SLURP1, CLDN7, MISP, BUB1, NT5DC3, KIF4A, CLIP4, SERPINB1, VRK2, NME1, EPCAM,
ST6GALNAC3, COXFA4L3, TPPP, ANXA11, EYA4, GTSE1, NDC80, DIAPH3, NETO2, ETV5, STC2, PUM3, TRIM59, NWD2, CCNA2, RP11-651J20.1, IGFL3, CHML, YARS1, MACC1, SAPCD2, GPAT3, SKA1, CCND1, SMOC1,
ASPM, IQGAP3, DCBLD2, EPS8, SEMA5B, INPP4B, CEP55, PM20D2, RAD23BP3, SMURF2, SPINK6, SERPINA3, SLC43A3, KNL1, WDHD1, BPGM, NSD2, LCE1D, GLRB, EPB41L4B, PRIM1, ADAMTS14, HTR1D, WARS1, LYPD2,
IL37, RGS3, TK1, CLSPN, CHEK1, LCN2, CLIC5, LCE1B, MTHFD1L, SCD5, TSEN15, AKAP12, RNF180, MELK, COG5, NIBAN1, DSCAM, RP11-745O10.4, NAP1L5, SKA3, HYCC1, MRPL24, ATP6V0A4, NLN, LARP6,
BRCA2, MMP10, CDH2, POLR1G, ANXA3, RGS2, PALM2AKAP2, NEIL3, PRB1, DYNC1LI1, PPM1E, IRX6, TP53I11, MYBL2, KIF23, MCM10, ERCC6L, EIF4EBP3, NCAPG, EDN1, MKI67, TOP2A, ULBP1, GPRC5A, KIF26B,
ARTN, CKAP2L, CDK1, PLK2, IGFL1, PHGDH, SEPTIN3, FARSB, BCAT1, RCN1, ST6GALNAC5, KIF15, HTR1B, FEN1, MMP15, RAD51AP1, PAPPA2, NRG1, CCDC112, HDX, SLC29A1, BCAP29, PI3, PLD5, FOXM1,
PUS7, UBASH3B, VGLL3, LNX1, CDCA7L, AP1S3, RP5-850E9.3, C1QTNF2, BTC, LRAT, MYL7, CTH, ABCE1, LCE1C, BUB1B, RAET1L, BLM, BRIP1, NALF2, TLN2, SERPINB6, CCDC15, PRTFDC1, MYBL1, BMP6,
RRM2, EXO1, CEACAM6, ANLN, PAICS, DACT2, SHMT2, MAP1B, IGFL2, PKMYT1, TUBB3, CREB5, UHRF1, CENPU, POLR3G, KIF14, OXCT1, VWA5A, GFPT1, COPZ2, PGBD5, PSAT1, PYCR1, VTCN1, IL20RA,
KCTD12, KIF11, ASF1B, KRT75, NOP58, CSRP1, LBR, PRR15L, COL9A2, STMN1, TRIP13, PRB2, C1orf74, AMOT, EPGN, NPR2, SLC39A8, KIF21B, CDCA5, NT5E, ARHGAP26, NEURL1B, CDCA7, ECM2, IARS1

Gene list: Glycans Dissected Cas9-Engineered Organotypic GSE148284 6
Study: GSE148284
